quercetin-2499
Homo sapiens, Harmonizome dataset CMAP Signatures of Differentially Expressed Genes for Small Molecules

Set type: small molecule perturbation
Association: gene-small molecule associations by differential expression of gene following small molecule perturbation
Measurement: gene expression by microarray

Increased expression (99):
SIPA1L1, LDLRAD4, PRDM10, SLC7A11, CMAHP, DNAJB9, RFPL3S, DUSP4, ERICH1, MMP14, GLI3, KLF12, EGR3, SULT4A1, BCL6, KLK1, DNAJB6, NR4A2, SNCA, AXL, CD86, IRF4, APOLD1, ANKRD28, SMIM14,
CEP41, BTBD18, SAFB, CREM, OVGP1, RPL31, SPP1, ABCC2, OR2B6, OLR1, NR4A3, N4BP2L2, HTR2B, KIAA0513, CCL20, ACSM3, RALGAPA1, ZNF137P, CLEC3B, IDI2-AS1, CDCP1, CDKL3, CACNB1, ANKH, SSH3,
EPHA4, AVIL, LTBP2, TAF9B, PDE4DIP, DNAH17, CCL4, FTH1, SRC, ZBTB1, FCAR, AREG, EMP1, ELAC1, CRYM, GEM, SLC33A1, GK2, NUP88, AOC2, THBS1, GPRASP1, NT5E, IER3, RHOH,
POU2F2, MICOS10P1, PIR, ADARB1, ZDHHC11, RGS16, ZNF862, MAT2A, SCG5, LMF1, AMH, PAQR6, TNFAIP1, ST20, CLEC4E, LOC157562, CTNND1, RANBP1, LHFPL2, KCND1, KRCC1, LINC03124, CLMN, TPH1

Decreased expression (99):
- ABCA7 (ATP binding cassette subfamily A member 7)
- ABCB4 (ATP binding cassette subfamily B member 4)
- ACP3 (acid phosphatase 3)
- ADAMTS1 (ADAM metallopeptidase with thrombospondin type 1 motif 1)
- ADRB2 (adrenoceptor beta 2)
- AMDHD2 (amidohydrolase domain containing 2)
- ARHGAP10 (Rho GTPase activating protein 10)
- ARL15 (ARF like GTPase 15)
- ATP10D (ATPase phospholipid transporting 10D (putative))
- ATP8B2 (ATPase phospholipid transporting 8B2)
- BIK (BCL2 interacting killer)
- CAMKMT (calmodulin-lysine N-methyltransferase)
- CASP6 (caspase 6)
- CCDC106 (coiled-coil domain containing 106)
- CCDC186 (coiled-coil domain containing 186)
- CD300C (CD300c molecule)
- CDR2L (cerebellar degeneration related protein 2 like)
- CENPE (centromere protein E)
- CHML (CHM like Rab escort protein)
- CHMP6 (charged multivesicular body protein 6)
- CHST12 (carbohydrate sulfotransferase 12)
- CNNM1 (cyclin and CBS domain divalent metal cation transport mediator 1)
- CNTN1 (contactin 1)
- COL9A2 (collagen type IX alpha 2 chain)
- CRISPLD2 (cysteine rich secretory protein LCCL domain containing 2)
- CXCR2 (C-X-C motif chemokine receptor 2)
- CYSLTR1 (cysteinyl leukotriene receptor 1)
- DGCR11 (DiGeorge syndrome critical region gene 11)
- DOLK (dolichol kinase)
- DTX4 (deltex E3 ubiquitin ligase 4)
- DVL1 (dishevelled segment polarity protein 1)
- EMG1 (EMG1 N1-specific pseudouridine methyltransferase)
- ENAH (ENAH actin regulator)
- EXOC6B (exocyst complex component 6B)
- FAAP100 (FA core complex associated protein 100)
- FAM86B1 (family with sequence similarity 86 member B1 (gene/pseudogene))
- FHOD1 (formin homology 2 domain containing 1)
- FLT4 (fms related receptor tyrosine kinase 4)
- FOXN2 (forkhead box N2)
- FOXO4 (forkhead box O4)
- FUCA1 (alpha-L-fucosidase 1)
- FUT4 (fucosyltransferase 4)
- GCNT1 (glucosaminyl (N-acetyl) transferase 1)
- GFI1 (growth factor independent 1 transcriptional repressor)
- GPR85 (G protein-coupled receptor 85)
- HAGH (hydroxyacylglutathione hydrolase)
- HOXA5 (homeobox A5)
- HSPA4L (heat shock protein family A (Hsp70) member 4 like)
- HYMAI (hydatidiform mole associated and imprinted)
- IFI6 (interferon alpha inducible protein 6)
- IFNAR1 (interferon alpha and beta receptor subunit 1)
- KLF1 (KLF transcription factor 1)
- KLHL26 (kelch like family member 26)
- LATS1 (large tumor suppressor kinase 1)
- LIN7B (lin-7 cell polarity scaffold B)
- LOC100287590
- LRP3 (LDL receptor related protein 3)
- LRPAP1 (LDL receptor related protein associated protein 1)
- METTL1 (methyltransferase 1, tRNA methylguanosine)
- MGAT4A (alpha-1,3-mannosyl-glycoprotein 4-beta-N-acetylglucosaminyltransferase A)
- MSRB1 (methionine sulfoxide reductase B1)
- MYC (MYC proto-oncogene, bHLH transcription factor)
- NCALD (neurocalcin delta)
- NCF1C (neutrophil cytosolic factor 1C (pseudogene))
- NFE2 (nuclear factor, erythroid 2)
- PAGR1 (PAXIP1 associated glutamate rich protein 1)
- PDE6H (phosphodiesterase 6H)
- PLCB3 (phospholipase C beta 3)
- PLEKHA5 (pleckstrin homology domain containing A5)
- PLS1 (plastin 1)
- PROCR (protein C receptor)
- PSTPIP1 (proline-serine-threonine phosphatase interacting protein 1)
- PTPN4 (protein tyrosine phosphatase non-receptor type 4)
- REC8 (REC8 meiotic cohesin complex component)
- RHBDF2 (rhomboid 5 homolog 2)
- RNF31 (ring finger protein 31)
- RPE (ribulose-5-phosphate-3-epimerase)
- RSPH14 (radial spoke head 14 homolog)
- SCGB2A2 (secretoglobin family 2A member 2)
- SEMA3G (semaphorin 3G)
- SEMA4A (semaphorin 4A)
- SETD1A (SET domain containing 1A, histone lysine methyltransferase)
- SIDT1 (SID1 transmembrane family member 1)
- SLA (Src like adaptor)
- SLC29A2 (solute carrier family 29 member 2)
- SLC2A6 (solute carrier family 2 member 6)
- SLITRK5 (SLIT and NTRK like family member 5)
- SMUG1 (single-strand-selective monofunctional uracil-DNA glycosylase 1)
- SPAG1 (sperm associated antigen 1)
- SURF2 (surfeit 2)
- TBC1D19 (TBC1 domain family member 19)
- TDRD7 (tudor domain containing 7)
- THBS4 (thrombospondin 4)
- TNFSF9 (TNF superfamily member 9)
- TRIM22 (tripartite motif containing 22)
- VNN2 (vanin 2)
- WDR5B (WD repeat domain 5B)
- YPEL1 (yippee like 1)
- ZNF571 (zinc finger protein 571)
